CRCGN015_HEPG2_48H:J22
Homo sapiens, Harmonizome dataset Carcinogenome Chemical Perturbation Carcinogenicity Signatures

2,2',5,5'-tetrachlorobenzidine 100.97 um perturbation at 48 h in HEPG2 (Carcinogenome)

Set type: small molecule perturbation
Association: gene-small molecule perturbation associations by differential expression of gene following small molecule perturbation
Measurement: gene expression by L1000 assay

Increased expression (1000):
REM1, FOS, KRT83, CRYBA4, TULP2, NALF1, PDHA2, DTX2, NPY4R2, ADGRF1, ACR, KCNA1, JMJD4, GFRA4, SLC2A4, DOK3, AMHR2, GUCY2F, MROH7, TSSK2, CRYBA2, FRMPD4, DNAI1, CACNG2, TAAR5,
VENTX, ANKRD37, PRDM12, PIK3R5, GPRC5D, SLC9A3, HOXC5, GPR132, NXPH3, TDRKH, IQSEC3, DOC2A, TMPRSS6, ASIC4, ZPBP, PHF13, CLDN14, PPIL6, INS, SH3TC2, KIAA1614, EFNA2, OR10J1, CHD6, IL25,
PRSS50, KIAA0319, PRKCE, KISS1, KRT32, MYO15A, GJA3, MPIG6B, TCP10L, PITX3, RSPH14, IL12RB1, TAS2R3, NR5A1, KCNC4, RTL8A, JHY, TP73, TAS2R13, RIMS1, RASL10A, FAM90A1, PCDHGA11, ZNF221, H2AP,
THRB, OR3A3, PRRG2, RAB36, CCDC33, PRAMEF13, ZP2, LGALS13, USP29, CRYGB, OR1D4, SLC6A5, HTR1B, DRP2, CABP1, CARD14, OPRD1, NTNG2, LBX1, FSCN2, UBE2L6, PCDHGA9, NECAB2, SLC5A2, NTSR1,
CRYGA, CELA2B, SSTR3, OVOL3, ARMCX4, SIGLEC9, HTR6, GPR27, CDH9, OR2H1, B3GNT4, SLC15A3, CAB39L, AGPAT4, A4GNT, CACNG3, GRPR, CALCR, CA7, KCNQ4, PRR15L, DNAH2, APOL5, PNLIPRP1, PMFBP1,
IFT56, CSDC2, ETV2, GCNT4, FFAR3, LDOC1, PGM5, TAS2R1, HSPB3, GRIK3, CALHM2, GRIN2B, OR10H3, AIPL1, ATOH1, SPATA31A3, DRD1, ICAM5, PTPRN, MAP3K20, CNGA1, OCM2, CSRNP3, CHRM5, CINP,
LIN37, DRD5, KCNE1, SRI, GNA15, HTR1E, LALBA, SOX1, ARPIN-AP3S2, OR11A1, STXBP5L, CHRM4, HHLA1, KCNA10, CRYBB1, PRSS22, ZNHIT2, PAX7, PAX1, CCDC169-SOHLH2, AP3M2, VIPR1, KIF26B, MC3R, KRTAP2-3,
SSBP2, SEMA7A, PLA2G2F, PHEX, TEF, MYO16, BTBD8, SCN2A, PTGIR, ST7L, IFNW1, GPR68, DGKI, PDE1B, DOT1L, DGKB, CLBA1, GIPR, GJB5, ADCYAP1, MSI1, CHAC1, IAPP, GP9, GPR63,
SYNGR4, FABP6, RHBDL1, SLC7A4, CFAP46, DPF1, PLSCR2, BFSP2, AANAT, GHRH, DPYD, GUCA1B, PNMA3, GABRA4, ACVRL1, RORC, CACNA1B, PCDHB8, KCNQ3, CHRM2, HSFX2, DIO3, PIK3CA, PRDM9, B3GALT5,
TNFAIP8L2-SCNM1, IL1RAPL2, ALLC, CCDC87, DNAI2, PKDREJ, BMP10, EGF, DNAAF8, DNAH6, GHSR, FUT1, KCNE2, DNAI4, NMBR, HCN4, VTCN1, TREML2, TREH, MGAM2, ANKS1B, GPR21, OR12D3, SLC24A4, EFNB3,
CUBN, ENTREP2, CD101, LRRC49, ALDOC, FGF5, EMX1, FSHR, PDZD7, GFM1, NDOR1, SNCB, HOXB1, ADAM29, FAAP20, SCRT1, NPVF, POU6F2, TLN2, SHCBP1L, LDAF1, PITPNM3, TSKS, PLCH2, NXPH4,
TRPM2, DNAH3, ARHGAP22, DIPK2B, IL1A, ARHGEF38, NPBWR2, ANO2, ASCL3, XCR1, ADAM30, OMP, CPLANE2, GPR75, GJA5, LIN7B, NEUROG3, TULP1, MOCS1, FRMD1, FOXH1, DOC2B, RASAL1, SARM1, CCDC134,
BRDT, TMEM40, PRSS16, IL15RA, MLLT1, INSL6, GK2, CEP15, GNGT2, OR7A10, OR1G1, EPHB1, RFX1, CHRNG, ZNF415, OR5I1, GRK4, ZNF215, SPAM1, CLXN, SPINT1, GABRQ, PGLYRP4, ADRA2B, AMIGO2,
FAT2, ZNG1A, INPP4B, PRH1-TAS2R14, RPS6KA6, KIF25, SLC17A7, NYX, EMILIN2, GCG, APEX2, VPS50, ZNF701, PTPRT, S1PR2, SCN3B, TAS2R4, GRIN2A, IFNA1, CCIN, SPATA17, ADAM18, SLC28A3, LDHB, SLC34A1,
TPSD1, ADAM11, PGK2, PFKM, PSORS1C1, WRNIP1, NCS1, SHOX, CELA2A, OR3A1, CLDN7, RASL11B, EFCC1, GPR15, CCDC71, TRPC4, BRME1, DNAH17, ASIC2, PRLH, TMEM143, LILRB5, PTK2B, SLC22A14, DUSP21,
KCNJ4, S1PR5, LFNG, DGKQ, NEK11, NGF, RAPGEF3, SERPINB2, CAPN9, GPR6, AK5, TSNAXIP1, RNF17, PHKG2, UPK1A, MYO3A, ENTPD3, DSE, CAPN11, CLDN8, CNKSR2, NKX2-5, CFAP45, CCDC177, HPCAL4,
IQSEC2, LINC02854, OVOL1, HOXB8, CFAP69, PAX4, GAGE1, WNT2B, PSPN, MAGEL2, CELA3A, TERT, GPR176, MAPK11, SLITRK2, CHST4, MSRA, AMBN, CCL7, PCDHGB5, CACNB3, KCNK13, TSSK1B, KCNB1, BSN,
OR2W1, AJAP1, H4C7, FOXB1, TAF5L, AGAP2, SYP, DRD2, OR3A2, ITGA8, CLEC4E, INSRR, TACR3, H2BC17, GJA9, OR2J3, OR1A2, FAM76A, RBP3, FGF16, DYRK3, MEAK7, RNASEL, CLEC5A, TARS2,
GPR173, SSTR4, STYK1, UNC5C, MOGAT3, MCHR1, PRRG3, RYR2, CAMK1G, PCDHA6, PDCD1LG2, ZNF35, BZW2, GNG13, ADM2, FAM153A, NTRK1, KIF24, POM121L2, CRX, CACNA1C, ATP8B3, MIMS2, RXFP3, LINC02210-CRHR1,
STAT4, LMX1B, RUNDC3A, ZIM2, HESX1, PRKCG, PTK6, FGF22, ADGB, NCR1, SYNPO2, OR1E1, YBX2, LOXL1, PRMT8, MIER2, CMKLR1, IL12A, ABL2, TUBA3C, CHRNA4, SYN2, ZNF287, SMCP, HDAC9,
ACTN3, TREX2, PDYN, GRM5, GPRIN1, FEZF2, TEX15, OXT, CELA3B, ZNF507, CAMKV, H2BC3, B3GALT4, TMEM265, TMEM204, GSG1, PCDHA3, OR2F1, CRHR2, CLDN17, B3GALT2, SACK1E, POMC, GNAT1, PSENEN,
TNFRSF6B, RPL10L, PEX5L, AP4M1, SCN10A, DYNC2H1, SLCO3A1, TAC3, NTSR2, KIR2DS2, LYZL6, NHERF4, PDE6B, TMEM8B, TRHDE, CAMK4, TRHR, MMP23B, CACNA1F, PCLO, HSD17B1, FAABTP, SNAPC4, PRAMEF12, NPFFR1,
KIR3DL1, MAGEC3, IMPG1, FOXI1, PCDHGA1, FOXD3, TEX13A, KLHDC8A, ANKRD34C, BMP15, GRM7, ARHGDIG, CYSLTR2, CASS4, KCNH1, KCNJ5, PAPOLB, CRYBG2, ZNF350, TLL2, ZBTB3, NOVA2, BEGAIN, MMP27, SH2D3C,
SLC22A2, LHX3, HOXD12, JPH2, HECW1, IL23A, PLEKHG5, ADRA1B, SORCS3, MYBPH, P2RX6, CCNO, FOXG1, TTC22, CUZD1, NDUFAF5, RAB3A, PGP, SIGLEC6, PIBF1, CEP72, PGBD5, SYN1, NIPSNAP3B, INA,
BTG4, POU3F3, KREMEN2, NHERF2, CD22, ACTL6B, CCDC181, SLC27A6, MUC3B, PLA2G7, WNT2, FKBP6, OPN1MW3, RAB40A, SPIN2A, TBCEL, HILPDA, IFNAR1, DKKL1, GLI2, CIBAR1, UPK2, ADAP1, WNT7A, MAP2K1,
LRFN3, BET1L, SYN3, GAD2, MYBL1, CDKL3, NPHP1, CDH8, CXCL2, ARHGEF4, SLC8A2, GHRHR, NFKBIL1, TNFRSF8, ADRB1, RIMS3, GPR85, TFDP2, KCNJ1, GABRA1, ARHGEF9, SEMA6B, CFAP43, PLCL2, CA5B,
DNAJC17, DNAH9, CCRL2, SIGLEC8, ST8SIA3, XDH, NFKBIE, NCR3, TRIM49B, IFT27, IFT38, H2BC15, POLR3C, FUT3, TRIM49D2, WNT7B, ADCY10, SLC1A7, TMEM158, OR1D2, STARD8, CCT8L2, AKAP6, ATRNL1, SPI1,
PRND, NME5, CCL24, VWA7, ZBBX, HRH3, HCRTR1, ZFPM2, GABRA3, ACTL7A, AVPR2, BUB1B-PAK6, MSH4, PPOX, GHR, SOX18, INHA, IL22, SPEF1, ZNF500, ZNF154, NFIX, RAD21L1, PRKAR2B, ADGRB2,
CAMK1D, ZNF93, KRTAP5-3, DLEC1, FGF3, CALB2, LRTM1, BRSK2, IFNA5, SLC5A5, ONECUT1, SCN8A, ST8SIA5, SPATA6L, FSD1, UBQLN3, CNNM1, CIITA, SPACA1, IZUMO4, UTF1, FBXW10B, CRYM, ADCYAP1R1, SLC30A4,
COL19A1, TSHB, CETN1, TSC22D3, OR2B2, CAMK2A, STEEP1, AGTR2, MTMR10, SLC4A3, LRRK1, EMC10, PARD6A, AICDA, DLGAP2, DRC11, TBX6, APOBR, EID1, SPMAP2, LCN2, GPR31, MLNR, FUT2, TSPO2,
GPR50, PAOX, PLA2G2E, P2RY4, CDK20, PCDHA10, ATP2B3, DNALI1, CDCP1, NEUROG2, HROB, CEBPD, CRHBP, FOLR3, KIR2DS4, RFPL1, PTGS2, DUSP28, ADAMTS12, H3-4, G6PC2, LGALS9C, KCNMA1, TNFSF8, RAB43,
TEC, CYLC2, RGL4, FAAP24, SLIT3, AKAP5, EPHA3, BAIAP3, CAMK2B, DAGLA, FBXL7, H1-3, HOXD11, PRKG1, TUBA4B, IL1RAPL1, TMEM223, CORT, ALX3, MRLN, EFR3B, JPH3, TCP11, NFATC4, CALY,
ABCA4, C5AR2, CPA1, PLEKHH3, ATP11B, SEC14L4, KLK14, PYHIN1, CD200R1, GPR162, TTC23, CPTP, CYLC1, PREX2, DHRS9, ZDHHC13, PDE12, DDX4, CNGB1, CHRNB4, ZNF671, IFT54, JCAD, CHRNA1, TAB1,
KCNS3, BEND5, RPL39L, EFNA3, BNC1, RGS14, SERPINI2, CCDC40, TEX12, ZMYND10, PVRIG, MS4A2, B3GALT1, CSH2, CD300C, SPTB, AQP8, ADAM8, HTR3B, RCVRN, ANGPT4, ELAVL4, KCNN1, WNT6, FGF23,
ADAM20, SLC5A4, CACNB4, UGT1A8, MAGIX, CDY1, CYB5R1, INSL5, LRRC36, KRT12, POU3F4, CENPQ, FAM246A, FGFBP1, BRS3, MMP2, FN3K, SLC12A1, MC5R, ANKRD6, MOK, NRDE2, NMUR1, SHANK1, MRM1,
TLX2, NEU3, CDC50B, FOXL1, RFX3, NPFF, CNTFR, SPOCK3, ACTL8, PRAMEF10, EGR4, RERGL, CDADC1, ADAM21, OR10H2, SV2A, GBX1, ADAMTS8, GRIK4, ADAMTS20, CHRND, ALK, TTC21B, PIWIL1, SHH,
ACE, RBPJL, ZNF804A, MS4A12, SCN4A, OR2S2, NR2E3, EFHC2, TNFSF11, GABRB2, PPFIA4, GTPBP10, TRPV5, NRGN, MPP2, ZNF225, CTBP2, KRT36, TSBP1, GJA8, ZBED2, TAAR2, CLEC10A, TAS2R16, ASCL2,
COQ8B, TFPT, HMHB1, FNDC11, CLUL1, MAP4K2, OR2F2, BEST2, TAGLN3, PCDHB1, CABP2, ABCC8, S100A5, NPR1, KCNV2, HIGD1B, FKBP8, PTGER1, LY6G5C, CRELD2, GPATCH2L, RNF122, GDAP2, MYH4, ASB4,
TRIM13, RAD51B, OR2J2, PYCR3, CDON, EIF3G, JAK3, BICDL1, ZNRF4, KRT24, TRPC5, CYP2A13, GUCA1ANB-GUCA1A, ALX4, PPIAL4H, CHN1, DSG3, NTN1, ADCY2, MROH9, NXF3, KLK15, GPR153, TRAIP, HIC1,
KIF17, ADRA1A, HTR1D, RAPSN, DNAI7, ZFP2, RBM8A, MAP7D3, MOB3B, AMPD1, PLAAT2, CDX4, GABRG3, KRT35, DCC, HRH2, CCKAR, CASR, SRY, MTNR1A, ZNF557, CCDC28A, MED22, BARX1, KLK5

Decreased expression (1000):
RPS4Y1 ANXA5 ALDH1A1 RHOB SLC5A6 GDF15 PLIN2 ETFB APOH OXA1L SKIC2 FASTKD5 ITIH2 CEBPA AHSG APOA2 EML4 PPP2R3C APOB ABCC2 PYCR1 RPS6KA3 HMGA2 COL9A3 ASPSCR1
LYZ AMBP TRPC4AP CRYZ GPC3 PCBD1 C5 RPN2 ATG9A MTPAP APOA1 SULT1A2 PLOD1 MCUR1 SEC23A S100P APOC1 SERPINC1 IL17RB ADI1 APOC3 RBP4 PECR AGMAT GMDS
APOE CEBPZ ODAM CPB2 AKIRIN1 IST1 WDR43 NDUFA10 A2M PHKB SERPINA7 PEBP1 SERPIND1 ANP32B IPO4 CHMP4B TXNDC5 SRP54 ASGR2 MGST2 MTTP IGF2R NFIL3 NPIPB5 TXLNA
HADHB PSMG1 ANKRD17 RPN1 HLF FBXO7 FTL SMIM10L1 ABCG5 IQGAP2 PROS1 VAT1 TRAM2 MAP4K4 RSAD1 CXADR EZH2 SCAND1 TAF11 SESN1 CRLF1 DUS1L IBTK ANKRD10 PTCD3
ASCC3 ABCE1 YRDC HPD CTSH KIF5B FKBP3 CAPN7 ASXL1 NEDD8 VIL1 HSPD1 APOM RNASE7 NAP1L4 AKT1 NQO2 TARBP1 HERPUD1 A1CF SMG8 PIEZO2 HADHA PPM1D ESF1
PROM1 SSR1 ASGR1 RANBP9 RELN ORM2 CHKA ATP5PD CHPT1 ACIN1 RNF220 ID2 BLVRA CH25H P3H1 NR0B2 IGFBP1 CTSA DDX5 FBF1 FOXK2 SEC31A MTIF2 MRPL19 REV3L
PABPN1 SREK1 YTHDC1 FGG ORM1 RAB4A HACD2 EHBP1 MARCHF7 PGC KRT10 ZBTB11 KDM5D P4HB SIAH2 PIPOX IGF2 NCOA4 PDZD8 MTUS1 KDM3A MNAT1 YIF1A DYNC1H1 PNN
MSL2 NUBPL TMEM185B RBM6 GCSH CYP1A1 TFB1M RBBP6 SNX5 ALDH18A1 ARGLU1 CYP27A1 ARL5A MBNL3 B4GAT1 RETSAT NHERF1 CSK TBC1D4 SEC16A PRPF39 TPX2 PSMD10 UBP1 TLCD3A
LOC128125822 NNT SLC27A2 MRPL33 FAM8A1 DNAJC9 PAK1IP1 APLP2 SNF8 JPT1 HSPA5 GAA GGNBP2 PPP2CA IGF2BP2 ZMYND11 LAMB1 AXIN1 CNNM3 CASP7 STK25 HACD1 RNASE4 RBM14-RBM4 ZDHHC6
RBM25 DONSON LYSET PRPSAP1 IKZF5 EIF1AY ACY1 MEX3C SAC3D1 UQCC1 PPIG AFG3L2 ZMPSTE24 SNX24 SLC47A1 COQ2 MMP24-AS1-EDEM2 CCNA2 FABP1 FXN SH3BP4 KPNA3 TLE1 SULT2A1 HSD17B10
NCOA6 SLC35B1 ABCA5 SCAF8 DCXR YTHDF1 HSPE1 HGD HHEX CHUK GIGYF2 HDLBP BMS1 FLNA SLC41A3 POLR3E POLR3D YME1L1 LBR SLC19A2 DDX3Y SRPRB ATP5F1A STAMBP POLA1
HNRNPDL GPS1 PSMB5 TBP MRPS7 ECD CFI SLC7A6 LCMT2 PLK1 EMC8 DSN1 NEK9 RBM39 ZNF587 ACSS3 BIRC2 LCAT USP8 FGL1 SLC25A13 C1GALT1 ATAD2B CMC2 MACF1
PUM2 STAM MAGED1 TM9SF1 ZDHHC7 SEMA3B ASXL2 F7 SLC43A1 PIGB MBIP WDR33 TRIM26 IARS2 NAE1 NPR2 MEMO1 GMPPA ERP29 NOLC1 NCBP3 GPATCH8 NPC1 NIPSNAP1 EEF1E1
COX5A UGGT1 PDZK1 SIGMAR1 SUPT16H CLPX SFPQ CHMP7 PARP4 CRY1 SLC17A9 SRSF2 MCM3 CEMIP2 FGA KPNA2 RPP38 SYNGR2 HEXIM1 KMT5B LASP1 NEMF CNPY2 UTP20 COX15
JMJD1C TRIAP1 DENND5A GUF1 DHRS2 SLC35D2 MGAT4B KDM1A SACS FOXRED2 GALE ECHDC1 ATP7B TGFBR2 CNOT7 WDR12 DAAM1 MBTPS1 ATMIN SERPINF1 EIF5B CLCN5 LRPPRC PCYT2 PPM1H
DHRS11 CD320 ELOVL2 WDR6 SEC24A GOLT1A SLC25A2 BLMH TENT5A SLC2A8 PRP4K CLTC TMEM135 COCH CTPS2 GRSF1 PARN ZNF518A PHF10 GLG1 DNAJC10 DDB2 DNAJA2 SERPINA10 NDUFA1
CDCA4 CEP43 TSPYL4 ERLIN1 ZBTB20 PCYOX1 CSE1L DNAJC1 NDUFAF4 UQCRC2 MCM10 CPPED1 DNMT3B SOAT1 DECR2 CDK4 SEC61A1 RIOK2 SRSF6 RPL36AL NOL7 LUC7L3 CDPF1 SDR39U1 PHACTR2
ANKRD11 SAA4 PHGDH AGPAT5 VDAC1 SPOP APMAP SEPHS2 CCDC85C ABAT NSMF PM20D1 EPM2AIP1 NPLOC4 CTCF MPHOSPH10 LRBA ASAH1 ABCB4 NANS USF2 ZBTB24 RAB5IF MPC1 HAPSTR1
HSP90AA1 SSUH2 TIMM13 GCNT1 ACTG1 MIS12 PRMT5 BCLAF1 GNPAT RALGAPB MDN1 FER GCFC2 FGB ALG8 ATP6V0E2 MTO1 BCAS3 BZW1 PMPCA TNFRSF10B TTC28 CHI3L2 ZNF24 VCP
EXOSC8 ADH6 SCFD1 RBM4 ADGRA3 SPHK1 NDRG3 NACC2 VPS54 MRS2 SUMF2 CD99 CDK7 ADNP2 HNRNPM MUL1 ZNF189 CCDC93 PFAS SPTLC1 LANCL1 SS18L1 AAR2 ACSL1 ENDOG
DDX1 NOP56 SEC13 THUMPD1 ABCB1 PHYH LOC112694756 PREB SGPL1 SERINC1 TMEM214 NFS1 CST3 PCK2 IDE AGFG1 ASF1A GRB14 NAA35 LYRM4 CIDEB ECI2 HGS EAPP LOC124907837
CEP85 ATP1B1 PHB2 GSTA4 CORO1C PSME2 MRPS2 PDHA1 POLR2B PDIA6 ENTPD6 ZC3H7A WAPL ISCA1 PON2 CASC3 PCNA ANAPC1 TIA1 MORC4 HEATR3 USP24 KLC1 TIGAR ACSL3
SMC6 MAPRE1 XYLT2 EIF4A3 SH3D19 EIF4E UQCR10 SETD5 TSPAN14 FRS2 TOR1AIP2 MYC ARHGAP12 FCHSD2 SLC22A5 MSX1 SLC39A14 PPM1G CHD1 ETV4 DDX56 AGTPBP1 ARFGAP1 ATG4B YTHDF2
GOLGA4 STX17 MTARC1 MPPE1 SNX6 WDR59 SRSF3 GK PGM3 STOM FAM53C TTC19 SIRAL2 SLC22A3 SLC38A10 NIP7 C4BPB SCML1 MRPL23 MARCKSL1 ATP5MC1 NDUFS5 TMED7 TSPAN3 DUSP3
AIMP1 BRD3 SUB1 UBB CCNJ SLC20A1 LRRC20 JARID2 SERPINA3 SEC61B CDK5RAP1 APPL2 ANG RBBP4 NINL RPS6KB1 VPS4A ABCF3 SLC35H1 BTN3A2 KAT7 CPVL ARL6IP1 SECISBP2 MZT2B
RANBP6 NECAB3 USP36 SRRM1 GALNT1 FHIP2B EMC6 YAP1 MAGED4B PPID GRB2 WAC OGFOD1 PFDN1 ABCB6 CPSF6 CNDP2 CYBA ZNF281 HNRNPA2B1 B2M ZNF384 SIRT7 CPNE1 TUFM
MGA SLC25A16 NUP210 MAPK6 OS9 CCDC59 PISD RBM10 SEPHS1 HSPA4L PCM1 PIGF PROSER1 QDPR HNRNPH2 GGH UFM1 PPP2R2A CS CNRIP1 COMMD3-BMI1 HSPA9 DHTKD1 GTF3C3 RPP40
GPBP1L1 ANKRD40 USP7 BST2 NOL11 MATN3 SEC23IP ROCK2 NRBF2 MAK16 FLVCR2 CDCA3 PRDX1 PRPF40A SEH1L RBM15 TTC38 MTG1 SEMA4D RRBP1 HNRNPU TMEM260 CDC123 DOLK IVD
LRPAP1 IARS1 DNAJC5 KIF1B RBFA HNRNPF CRYL1 PDF RETREG3 ZNF443 SLIRP BLTP3B TTC31 PHOSPHO2-KLHL23 CLUH ATP6V1G1 AGAP4 HSD17B12 MRPL46 UBIAD1 VTN FAM169A SPATA20 SPTBN1 VDAC2
CCDC6 ACSF2 RDH14 R3HCC1 EXTL2 ALG9 ATP1B3 COX6C PAAF1 PIGT TJP2 MRPL39 DHCR7 CAPNS1 SCAF11 DCAF11 ATXN7 CTPS1 PPIC INTS13 MED23 ZCCHC8 RNMT CTR9 HNRNPK
RBM7 KIN MAN2A1 SPG7 DDX19A DUSP9 RPRD2 BPHL HNRNPA3 ISCU GTPBP8 ASDURF COIL DYNC1LI2 AZIN2 PLCG1 F5 PNPO GJB1 JMJD6 RMND1 GLRX UCKL1 TRIP12 PDSS1
SLC16A6 COPB1 PCF11 CIRBP IP6K2 SOCS6 AKR1D1 FASTKD1 COASY TM9SF2 LTN1 CHD4 ACOT2 HOXA5 PCBP4 ITCH ZNF556 CD164 PMF1-BGLAP SKIC3 KIF20A LAMC1 SF1 STARD7 TESC
MED13 LAIR2 SEMA3G SOAT2 CDK6 BNIP2 SAE1 UROS SEPTIN2 DNAJB2 NUP133 FCGRT LRP5 MRPL58 SORD UPF2 ASAP3 ENOPH1 SLC67A2 KLHL27 TOP2A AUH DAD1 ABT1 SMCHD1
GLT8D1 PLAC8 GAS2 SERPINF2 RFK MTMR4 NDUFB1 DHRS4 CDKN3 TOR1AIP1 DAG1 ATRAID TRA2B BMP4 LLGL2 CTDSP1 TOE1 ITIH3 BRD2 WDR1 ZMAT3 ELL2 XPO6 ASTN2 COL18A1
TSTD2 ITPR2 HNRNPD RRN3 MCM9 DDOST FNBP4 ATP1A4 ADPGK UBE4A SLC2A4RG FPGS ATP5MC3 SGSH CDR2 SLF2 SLC39A6 KANSL1 TIMM9 PSMA3 KIAA0232 PSME1 SLC25A46 BAG6 MED17
MED13L PHB1 TM9SF3 TIMM23 IMPA2 TEFM CSP2 LAMP2 NME4 TP53 MAP4K3 CHSY1 TPGS1 ACOD1 PRPF8 TMEM184C LRRC59 SAP30BP SPAST TYR STAU1 HDDC2 TAGLN SMPD4 XPC
MEAF6 INPP5A PLAGL2 OSBPL9 AUP1 ZNF266 PRKCZ LGR4 RANBP2 ADGRG6 ORC6 ZBTB10 LGR5 GPX3 NAA15 VCPKMT NAGPA ADO CAND1 CHURC1-FNTB UQCRH HNRNPC CAPRIN2 TGFBI GRID1
SUCO PXMP2 HNRNPA1 CRTAP PDCD2 CHD8 URM1 UNKL ACADSB RNF144A NRIP1 PSMB1 RPS27L NSMCE4A ZNF516 CCT7 RCOR3 HDAC1 SOBP BPTF RTRAF TUBD1 THOC2 MICAL1 AKAP17A
SMARCA1 STAT3 PANK2 GNL2 GEMIN2 KRR1 STX16 CNOT9 DNAJC15 TUBG1 POMGNT1 ID1 PDCD11 ZC3H15 CCT3 HNMT BUD23 SNRNP27 IGFBP4 USP1 HIBCH COX4I1 SECISBP2L ARID4A TBC1D8
PSMD12 UCK2 PRCP MTR DDX46 SHTN1 NUP98 CMPK1 U2SURP CALR XRCC5 ZNF593 SERBP1 NONO PYGL MGAT4A GTF2H2C PITRM1 CPNE2 MMD MRPS30 INTS12 GOLPH3 UGCG NINJ1
